Set: GSE162276_4_v_3_pparg_mouse
Species: Mus musculus (genes given as human orthologs)
Database: Harmonizome dataset RummaGEO Gene Perturbation Signatures
Description: lf c control mouse disease healthy diet low fat id pg liver vs hf/tzd ko hepatocyte specfic ppargamma hepatocytes nash tzd (rosiglitazone maleate) disease non alcoholic steatohepatitis diet high fat id pg liver (RummaGEO, )
Study: GSE162276
Link: https://rummageo.com/term-search?q=GSE162276
Set type: gene perturbation
Association: gene-gene perturbation associations by differential expression of genes across RNA-seq samples from NCBI GEO
Measurement: gene expression by RNA-seq

Increased expression (193):
ABCC1, ABHD16B, ABLIM1, ACVR1, ADAM11, AHNAK, AJUBA, ALDH1A2, AP1M2, ARMC3, ASZ1, ATP10A, ATP6V0D2, BDKRB2, BICC1, BICDL2, BIRC2, BOK, C5AR2, CACNB3, CCL2, CCL20, CCL22, CD24, CD2AP,
CDCP1, CEP135, CEP295NL, CFAP276, CFAP69, CFAP70, CFTR, CHD6, CHKA, CHMP4C, CHRNB1, CLCF1, CLDN11, CLDN6, CLDN7, CLIC6, CP, CSF1, CTNND2, CX3CL1, CYP7A1, DBN1, DCDC2, DCLK1, DDR1,
DNAJB13, DNAJC1, DOCK7, DUSP18, DYNC2LI1, EEF1A2, EFS, EHF, ELF3, ELOVL7, ENKUR, ENTPD2, EPCAM, ESRP1, ETV4, EZR, FBLN7, FERMT1, FLNC, FLRT3, FOXA3, FOXJ1, FOXS1, FSD1L, FZD3,
GASK1B, GSAP, HKDC1, HNF1B, ICAM1, INAVA, ITGA2, ITGA3, ITGB6, KCNA3, KCNAB1, KCNIP4, KCNK1, KIAA1217, KIF1A, KRT18, LAMC2, LCE6A, LIX1L, LPL, LRRC49, LRRC55, LRRIQ1, LTB, LTF,
MAP2, MAPK13, MCL1, MDK, MFSD6L, MMP8, MUC1, MYADM, MYH10, MYH6, MYH7, MYL1, NAGLU, NDST4, NHSL1, NTRK2, OMD, P2RX6, PAK6, PAPPA, PARD3, PDCD1, PDGFB, PDLIM1, PKD2L1,
PKIA, PLEKHN1, PNMA8B, POF1B, PPARD, PPARG, PROM2, PTPN13, RAB7B, RBM39, RELB, RHOJ, RHPN1, S100A6, SCARA3, SCMH1, SCUBE3, SEMA3C, SESTD1, SETBP1, SFXN3, SH2D4A, SLC12A8, SLC39A4, SLC44A1,
SLCO3A1, SMTNL2, SORBS2, SOX9, SPHK1, SPINT1, SPIRE2, SPOCK3, SPP1, SPTA1, ST14, STT3A, SVIL, TAGLN2, TES, TET1, TGFB2, TIMP1, TMEM123, TMEM130, TMEM150C, TMEM255B, TNFSF9, TNRC18, TOX3,
TRANK1, TRIM46, TTC9, TUBA1A, UACA, UBXN2B, USH1C, VAMP5, VASH2, VIL1, VSIG8, WNK2, WNT4, WNT7A, WTIP, ZC2HC1A, ZNF185, ZNF462

Decreased expression (219):
ABCC3, ABHD6, ACAA1, ACADM, ACO2, ACOT12, ACSF2, ACSM3, ADCY6, AIFM2, AKR1A1, AKR7A2, ANKRD46, AP3S1, APEH, APOO, ASPG, ATP6V0C, ATP6V1E1, ATXN7L3, BECN1, BFAR, BLVRB, BRAP, BSCL2,
BST2, BTF3L4, CAPN10, CCZ1, CD1D, CD81, CDC34, CHRNB2, CIAPIN1, CIPC, CLSTN3, CLYBL, CMAS, COA3, COG4, COMMD9, COPS6, COPS7B, COQ5, COX11, COX7A2, CPPED1, CREB3L3, CTBP1, CTSZ,
CYCS, CYP46A1, DDHD2, DECR2, DGKQ, DNAJA2, DNASE1L3, DPY19L1, DYNLRB1, ECI1, EI24, EMC1, EMC10, EPN1, ETFRF1, FABP1, FAM234A, FBXW4, FCGRT, FGFRL1, FHOD3, FITM1, FITM2, G0S2, G6PC1,
GABARAPL2, GALNT14, GATC, GDE1, GID8, GLRX5, GRINA, GRPEL1, GUK1, HACD1, HACD2, HADH, HGSNAT, HMGCL, HMGCS2, HPS1, HSBP1, HSPB6, IFRD2, IL17RC, IRF9, ISCU, KCNK10, KCTD2, KLHDC3,
L3MBTL2, LAPTM4A, LHX1, LMTK1, LRP3, LZIC, MAP2K2, MAPK15, MBD3, MEA1, MGLL, MGMT, MIEF2, MIEN1, MIGA2, MMADHC, MMD, MRAP, MRPL12, MRPL37, MXI1, NAA60, NDUFB6, NELFCD, NPEPL1,
NPR1, NR1H4, NSUN4, NUCB1, OAF, OAZ1, OCIAD2, OPLAH, PAQR7, PCK1, PCSK6, PDCD6, PEDS1, PEX11A, PEX14, PEX16, PEX3, PEX5, PEX7, PGGHG, PITHD1, PLCXD1, PLEKHB1, PNLDC1, PNPLA2,
PROX2, PRRG2, PRXL2B, PUS1, RAD51D, RDH14, REC8, REEP6, RMDN3, RMND5B, RNF123, RPP14, RRP36, RTF2, SDHD, SEMA5B, SESN2, SETD1A, SFXN1, SLC12A5, SLC22A5, SLC25A10, SLC25A20, SLC25A22, SLC25A39,
SLC25A47, SLC25A5, SLC27A4, SLC6A9, SMIM12, SMIM20, SPAG4, SPOUT1, ST3GAL3, STK16, STK35, SUCLG1, TAF13, TBC1D13, TDRP, TIMM9, TMCO1, TMED4, TMED5, TMEM120A, TMEM147, TRAPPC3, TSPAN31, TUSC2, TXNDC17,
TYSND1, UBL4A, UBP1, UBR7, UBTD1, UCK1, UQCRFS1, USP30, USP36, VNN1, VTI1B, WASHC3, WBP2, WDR18, YAF2, YPEL5, ZFAND3, ZNF76, ZSWIM7
